icSARA deltaORF6_7Hour_23365422_GSE33267
Homo sapiens, Harmonizome dataset GEO Signatures of Differentially Expressed Genes for Viral Infections

Study: GSE33267
Link: http://www.ncbi.nlm.nih.gov/geo/query/acc.cgi?acc=GSE33267
Set type: virus perturbation
Association: gene-virus associations by differential expression of gene following viral infection
Measurement: gene expression by microarray

Increased expression (300):
SMYD2, NANOG, MISFA, MSH5, RNF114, DNTTIP1, MUC19, CTBP2, ALG2, QPCTL, FHDC1, KLK15, ITIH3, SIAH2, EHD2, KIAA0485, WDR97, RNF135, GOLM1, MRPL17, MIGA2, FOXL2, PGM3, CNNM2, RHEBL1,
C4BPA, PLCL2, CHAC2, NCAM2, C2CD2L, MUC16, PLCG1, MRPS6, ROR1, CCAR1, ATP9B, EN1, ST8SIA6, LRG1, NOTO, ZNF443, SAP30BP, INPP5B, DLGAP4, F9, SLC4A5, ZGPAT, PANK4, GJC1, FGF8,
BIRC2, ARRDC1, MAGED1, ZNF395, PRKAR2B, FCRL1, OR10X1, CRABP2, TLR2, CPD, STAM2, CDH3, PABPC1L, ZNF507, ZNF334, MITF, TMEM185B, MED31, FXYD2, MRPS22, PER2, PHF13, LINC02880, SMAD9, GPATCH3,
MYO18B, LRRTM2, MORC2-AS1, WDR3, MINPP1, WDR38, RPP40, ATOH1, WDR46, MRPL9, VKORC1, OR51B4, CYS1, TMEM108, ALLC, ZNF165, SCAF4, ABCC2, ARFGAP3, F2RL1, OR4A5, TRMT1, OXSM, FOLR1, GIGYF1,
HIKESHI, CLECL1, NKX6-3, FAR1, SLC39A10, NFKB2, TNFRSF14, ZNF195, LSM6, CATSPER3, CFLAR, FHIP2B, APEH, SOX3, ZAP70, SPACA1, MIB1, KIF5A, OGDH, KDM8, TEX56P, MOAP1, GRM5, NHEJ1, DDX55,
AGFG2, SMARCA1, FAM174A, ENTPD1, ARHGAP31, EVC, ZNF296, SH3GL2, SLC35C1, OSBP, TLNRD1, KLF9, C5, PLEKHG2, CYP7A1, NFAT5, DSCC1, SOX18, TM2D1, TDRKH, KCNC1, PILRA, KATNAL1, DCAKD, G6PD,
GATA4, SLC2A13, DOK5, TUBG2, EXTL3, LINC00517, ABCD1, ALAS1, EFR3A, KLHL10, GAS6, TIA1, LUC7L, PDXDC2P-NPIPB14P, PGLYRP4, DGCR8, ZNF576, PTGES2, SHISA3, LRRC15, ST8SIA4, RNF152, ARHGEF25, TTC24, CENPO,
HOXA7, FLAD1, SLC6A18, LRRC43, PHF21A, SLC2A5, FGF17, SHCBP1L, NAB2, IFT38, ILF2, SEMA4D, HAL, CFL1, ROMO1, GABRG3, DENND2B, ISOC1, HSD17B7P2, CDK3, CD47, SAT2, SNF8, WASHC3, GCDH,
RASSF10, HAUS8, ZNF543, IRF6, ANXA10, GLYCTK, CTDSPL, FGD4, ACSL3, IL19, UBE2B, DYNLRB2, ABCD4, MYH15, ZC3H7A, CHST5, ZCCHC24, UPP1, ZSCAN21, TOX3, SLC51A, PRSS21, SMU1, SLC13A1, CCL23,
INPP5K, PTP4A3, SLC35H1, FABP5, TET2, COL7A1, NUP85, C2orf76, KANK2, CCDC144BP, NUDT18, TFAP2A, ARHGEF17, SPRY1, TRIO, SH3RF3, USB1, RPUSD2, PREX1, ZNF43, PNCK, RCC1L, PPP1R12C, TBC1D22B, STAMBP,
GALNT11, RSL24D1, TPGS2, SMYD4, C1QTNF9B, FAM168A, DTYMK, PSD4, TSLIG1, TMC1, PEX13, ZC3H11A, AMMECR1, TAMALIN, DOK3, APOBEC3B, PRR15, KLRG1, FA2H, HSPA12A, MPPED1, COX10, SLC13A3, FASTKD1, HUS1,
KRT81, OCLN, CNOT6L, SIRT3, CTTNBP2, FBXL18, H2BC17, INPP1, FER, ENTPD7, CGNL1, GNAT1, OGFOD2, ISG20, DSCR8, C22orf31, DLG3, CACNB4, NPHS1, MFSD1, KLHL17, RNF220, RCL1, PTPN18, PDLIM1

Decreased expression (300):
F10, NCK1, SELENON, DPPA5, DLG5, HEMK2, EMCN, HERC2, SERPINC1, MPP3, OR13J1, IDE, SEL1L3, GHRH, ZNF148, CCN3, ADGRE4P, NDUFB5, ABRA, ZFP2, ATG2A, SNAP91, REL, POR, SNX6,
GNL3L, MYB, MT2A, ZMAT1, NFIB, LOC646588, EIF5A2, MIS18BP1, C8orf82, CLDN6, PIK3IP1, PLXNC1, DRG2, COL5A2, AP4M1, TULP4, PIGR, MRPL3, XIRP1, SLC50A1, HCN3, ABCD3, TRPV6, DYSF, LPIN1,
CSNK1G1, GABRQ, SYT17, ABCC5, PKNOX2, CNNM1, FABP2, PDGFRA, CDK15, USP46, AQP4, GRID2, PPP2CA, TCAF1, ARID2, FARSA, JUN, PPP1R2C, NPC1L1, MYO15B, BCL2A1, CCDC54, SUB1, RIC8A, CRAT,
PEDS1, CLASP1, CTNND2, CCDC9, DCUN1D5, RLIG1, NHSL3, OGFOD1, ZC3H7B, FASTK, GABRA3, FOXJ3, PMP2, CALD1, ABHD14A, PPP1R14B, AANAT, CDC42BPB, AFF1, HIC1, POU3F2, LMX1A, ACP6, CCKBR, KCNC4,
EHF, CNGA2, SIT1, SEC22A, ESPL1, ISM1, KRTAP10-2, LNX1, NPTXR, USP3, POGZ, TOX, CHRD, NR1H2, COL15A1, YEATS4, GLIPR2, RBM26, TMEM213, GABRB3, MED18, PACS1, ARPP19, CHCHD1, PLCD3,
ADAMTS19, KMO, THUMPD1, MAP6D1, POLR1C, IGF1, COG4, LCLAT1, KIF21B, ZNF232, CNIH3, SKIC3, IL7R, TBC1D13, RDH16, PLCD1, CSTF3, IFFO2, DHX15, NUCKS1, RGL3, ARIH2, CNTF, PCID2, GNAI2,
SLC7A11, TLR9, ARMCX4, CDHR2, PAWR, DENND10, DNAAF1, RARRES1, FAM53C, NDUFC1, GYPB, ARFGEF3, HMOX2, EMC1, CLEC3B, HMGN4, FSIP2, SIRPD, SERPINA9, TMPRSS11A, C5AR1, ASPG, CAP2, NAV2, TACC2,
CADPS2, SET, HACD3, MRPS7, TFAP2B, NDOR1, FOXI2, CYB5R3, SELENOM, NKX6-1, GPR179, PPP1R3B, PRPF31, ADH4, DDX3Y, PPEF2, H4C14, SCN5A, COL4A2, GPI, PTGR2, PNMA8A, JCHAIN, CBLB, GATAD1,
HEXB, UGT2A3, PFN3, PPM1D, TAF9B, GBGT1, USP16, NUPR1, ZC3H13, TMEM71, NGDN, RTKN, HSP90AB1, SLIT3, TKTL1, KITLG, RPL23AP7, CNP, ADD3, FRS3, GNAO1, NDST4, EVI5L, BTG4, DCUN1D1,
MAJIN, NTT, ZYX, BCAP29, SRPK2, CLEC4C, CKAP2, CETN3, NOS1AP, DNAJB8, TM4SF19, HMBS, DPP3, EAF1, ORC6, ZNF14, TMEM33, KIF6, TRIM62, PPP3CC, NXPE4, EDC4, UBE2Q2, LIN54, MAGIX,
HSPB2, HPS1, MYO1F, GRM8, MAP1B, DTX3, MAGEE2, STRA13, SLC25A37, CYP1A1, TSPAN8, SRA1, CEP192, LRRC3, RPL27, SKAP2, SP3, PPIF, IFT20, MBNL1, OPA3, IRAK1, PPP1CC, HELZ, ZFP3,
TRPV5, RAB36, CRNN, FAM170B, SLC38A9, THAP4, DHX33, ARK2C, ASRGL1, ELMO3, ANKRD6, NDUFS6, TIGD1, RPS24, RAB30, PCYT1A, TMEM229A, PVRIG, CCT4, FDFT1, IL10, APCS, SIAE, ZNF138, BMS1P1
